# Arbutin_A-172

Organism: Homo sapiens
Source: Harmonizome dataset Tahoe Therapeutics Tahoe 100M Perturbation Atlas
Set type: drug perturbation
Association: gene-drug perturbation associations by differential expression of gene following drug perturbation
Measurement: gene expression by RNA-seq

Arbutin perturbation in A-172 cell line (Tahoe Therapeutics)

Increased expression (100):
KCNMA1, FBN1, SERPINE1, FNDC3B, SOD2, MYH9, LOXL2, ABCA1, FLNB, NAV2, OGA, APP, FTH1, TNIP1, OPTN, NDRG1, SPTBN1, DPYSL3, LDHA, SEPTIN9, SBF2, CYLD, SLC39A14, C1D, DPYSL2,
FLNA, GPC6, TNFRSF10B, WDFY1, YWHAQ, SQSTM1, SLC6A6, TRIO, CD109, COL1A2, HIVEP2, MDM2, EEF2, ARRDC3, VEGFA, GOLGA4, ESYT2, ERRFI1, ATP13A3, SLC22A23, AKT3, RHOBTB3, RPL3, NFE2L1, AUTS2,
CANX, TNFAIP2, POLR2A, INSIG2, UBC, PALM2AKAP2, CLU, ITGB1, PLEC, NAMPT, FMNL2, AKAP12, PSD3, ADAM17, ANKRD36, HNRNPU, ELL2, STC1, KLF7, IGFN1, HDLBP, BNIP3L, MXI1, DLG1, ADAR,
VPS13C, RNMT, SETD5, P4HA2, FNIP1, MMP12, YEATS2, SMG1, NCOR2, SPTAN1, ARHGEF10, MTR, MEF2A, TMOD1, EPAS1, BACE2, LUC7L3, ZBTB7C, ANK2, PCGF5, TSC22D2, ZEB1, LRRC49, SH3BP5, APBB2

Decreased expression (100):
VIM SPARC TMSB10 IGFBP3 ADAMTS6 FN1 MAP1B GAPDH KCNQ5 ABI3BP CDH13 LOX CACNA2D3 S100A10 PLAT PODXL ZC3HAV1 B2M SUCNR1 CSTB COL5A1 SAMD9 S100A6 DIRAS3 IFIT3
POTEF RSAD2 LMNA COL8A1 SLC38A1 PRSS23 IFIT2 MX2 HLA-B RIGI LRRC17 NAV1 TAGLN2 SORBS2 CYTH3 MT2A ASPH ABL2 NUCKS1 SLC39A11 TFPI IFI6 ALCAM DKK1 DCLK2
PLXNA2 FLT1 SH3KBP1 TUBB4B IFITM3 PTPN14 S100A11 IL7R IFITM1 CD59 SEMA5A HSP90AA1 OASL HLA-C PCDH7 S100A4 RPS6KC1 KRT81 MAP4K4 FNDC3A PFN1 ISG15 MBNL1 CDC42EP3 ARPC2
HSPB1 DGKG CUX1 SEPTIN7 BMPR2 LRRFIP1 CKAP4 IFI16 ITGA2 CD44 SPDL1 SP100 FMN2 PKM CALM2 FSTL1 MYADM EFNA5 ANXA2 CALM1 ITGA3 HSPA5 YWHAB RASAL2 MED13L
